Set: CPC009 PC3 6H-prozac-10.0
Species: Homo sapiens
Database: Enrichr library LINCS L1000 Chem Pert
Set type: genes differentially expressed after treatment with a drug or compound
Resource: https://clue.io/

Up-regulated or higher (6):
AP2B1 BNC2 DNMT1 FERMT2 LHCGR NR0B1

Down-regulated or lower (6):
- ARHGAP33 (Rho GTPase activating protein 33)
- BABAM2 (BRISC and BRCA1 A complex member 2)
- FUBP1 (far upstream element binding protein 1)
- PPP1R17 (protein phosphatase 1 regulatory subunit 17)
- PRKACA (protein kinase cAMP-activated catalytic subunit alpha)
- ZNF83 (zinc finger protein 83)
